BRD-K93123848_RAF 265_HCC515_24_h_0.04_um
Homo sapiens, Harmonizome dataset LINCS L1000 CMAP Signatures of Differentially Expressed Genes for Small Molecules

Set type: small molecule perturbation
Association: gene-small molecule associations by differential expression of gene following small molecule perturbation
Measurement: gene expression by L1000 assay

Increased expression (32):
1060P11.3 ASNS ATP8A1 BASP1 DNAJC12 DUSP6 EFS F2RL1 FASN FOS GAB2 HBB HSD17B11 IDH1 LMO3 MAP2K6 MCF2L ME1 MTHFD2 NRCAM PHGDH PLEKHB1 PYCR1 RAB4A RPS4Y1
SFTPA2 SFTPB SFTPC SLC7A11 TAF1D TRIM13 UCHL1

Decreased expression (26):
- RARRES2 (retinoic acid receptor responder 2)
- DTL (denticleless E3 ubiquitin protein ligase adapter)
- RAD23B (RAD23 nucleotide excision repair protein B)
- S100A9 (S100 calcium binding protein A9)
- CFB (complement factor B)
- MGP (matrix Gla protein)
- TIMP3 (TIMP metallopeptidase inhibitor 3)
- ATP1B1 (ATPase Na+/K+ transporting subunit beta 1)
- IGFBP7 (insulin like growth factor binding protein 7)
- GEM (GTP binding protein overexpressed in skeletal muscle)
- WT1 (WT1 transcription factor)
- NREP (neuronal regeneration related protein)
- SPRR1B (small proline rich protein 1B)
- NR2F2 (nuclear receptor subfamily 2 group F member 2)
- PEG3 (paternally expressed 3)
- ASPN (asporin)
- DHFR (dihydrofolate reductase)
- EFEMP1 (EGF-like fibulin extracellular matrix protein 1)
- SFRP4 (secreted frizzled related protein 4)
- AREG (amphiregulin)
- GABRE (gamma-aminobutyric acid type A receptor subunit epsilon)
- GPX3 (glutathione peroxidase 3)
- PCNA (proliferating cell nuclear antigen)
- JAG1 (jagged canonical Notch ligand 1)
- PTPN3 (protein tyrosine phosphatase non-receptor type 3)
- CLTB (clathrin light chain B)
